LJP009 A549 24H-dabrafenib-0.37
Homo sapiens, Enrichr library LINCS L1000 Chem Pert

Set type: genes differentially expressed after treatment with a drug or compound
Resource: https://clue.io/

Up-regulated or higher (12):
ASNS, CEMIP, CHGB, DUSP6, NRCAM, PCK2, PDLIM5, PHGDH, PLCB1, PMAIP1, STC2, TRIB3

Down-regulated or lower (5):
- CA12 (carbonic anhydrase 12)
- INAVA (innate immunity activator)
- KRT5 (keratin 5)
- KRT6B (keratin 6B)
- NRIP1 (nuclear receptor interacting protein 1)
